Organism: Homo sapiens
Source: Harmonizome dataset NIBR DRUG-seq U2OS MoA Box Gene Expression Profiles
Set type: drug perturbation
Association: gene-drug perturbation associations by differential expression of gene following drug perturbation
Measurement: gene expression by RNA-seq

Decreased expression (1):
- UNK (unk zinc finger)

Gene set: CC-07-DV77_0.01uM
Dose=0.01uM, 1-Cyclopentyl-3-ethyl-6-(3-ethoxy-4-pyridyl)-pyrazolo[3,4-d]pyrimidin4-one, Phosphodiesterase V (PDE5A) Inhibitors;Phosphodiesterase PDE11A Inhibitors targeting PDE5A, PDE11A (Novartis, 135409530)
Link: https://pubchem.ncbi.nlm.nih.gov/compound/135409530
